Ixazomib_CHP-212
Homo sapiens, Harmonizome dataset Tahoe Therapeutics Tahoe 100M Perturbation Atlas

Ixazomib perturbation in CHP-212 cell line (Tahoe Therapeutics)

Set type: drug perturbation
Association: gene-drug perturbation associations by differential expression of gene following drug perturbation
Measurement: gene expression by RNA-seq

Increased expression (100):
VCL, TLE4, FMN1, ZSWIM6, TPM1, LPP, EXT1, EEF2, STK38L, MYO1E, FNDC3A, FERMT2, SPTBN1, GLCCI1, NPAS2, INTS6, PCBP2, MBNL1, MYH9, IMMP2L, BPTF, VEGFA, ZBTB20, PDLIM5, ADAMTS1,
PTPRM, HIVEP2, VMP1, LSAMP, AUTS2, PLCB1, HOMER1, RNF213, ARID5B, AEBP2, NALF1, DGKH, UNC5C, DPH6, TENM4, SYNPO2, NFE2L1, TRIB2, DST, SIK2, MCL1, FLT1, TIMP3, NR4A3, PDE3A,
SDK1, HSPA8, SLC6A6, CTNND1, UBAP2, AGAP1, BAZ2B, PITPNC1, SLIT2, LIMA1, HNRNPC, GBE1, GREM2, TPST1, RNF150, COL4A2, CYTH1, MYCN, FHL2, LGR5, LRBA, SLITRK6, ANKS1A, KCNMA1, PDE4D,
TCF7L2, SEPTIN9, SYT1, BCAS3, ITPR2, BICD1, SETBP1, PTPRD, MAPK10, ADGRB3, ITGA1, TIMP2, EXOC4, WDR1, STXBP4, MBTD1, PTPRE, RCOR1, NR4A1, ACTN1, PLPP1, ZNF638, DACH2, PDE10A, COL4A1

Decreased expression (100):
DDX1, IGF2, GAPDH, PTMA, VIM, COL1A1, RPL23, NUCKS1, RPL19, COL3A1, RPS24, TMSB10, TPT1, RPS6, RPL35A, RPL34, RPL38, RPLP1, RPS27A, MAP1B, RPL26, B2M, H3-3B, S100A9, ACTG1,
RPL37A, RPL32, IFI16, UBC, RPS19, NAP1L1, RPL7A, PRRC2C, FTL, NAMPT, GNAS, AHNAK, TOMM20, EIF1, ZNF292, ENO1, SCG2, HSP90AB1, POTEF, RPL9, PKM, VDAC1, CRH, HMGB2, RPS8,
RPS16, RPS25, CD36, RPLP2, RPL12, CDC27, HSP90AA1, SPARC, S100A6, LMNA, WDR45B, RBPJ, RPS29, HIF1A, RPS14, MDK, TBX2, KPNB1, KDM3A, RSL1D1, RHOA, LMAN1, RPL31, EIF4A1, RPL36A,
RPS27, FNBP1, RPS15, SEPTIN2, RPL15, ARID4B, RPS21, KHDRBS1, RPS5, RPL36, RPL11, RPLP0, UBE2Z, CALU, GOLGA4, MARCKS, PNISR, SLC25A37, UBE2D2, GLG1, NPEPPS, PLAT, HNRNPD, MAP3K1, NPM1
